Set: CPC006 VCAP 24H-BRD-K89692698-160.0
Species: Homo sapiens
Database: Enrichr library LINCS L1000 Chem Pert
Set type: genes differentially expressed after treatment with a drug or compound
Resource: https://clue.io/

Up-regulated or higher (25):
NALF2, AFF1, DENR, HAVCR1, PPARG, PMP22, RNF19A, ADCY9, TBC1D1, CDKN2D, BRD4, CCNA2, DDB2, AKT1, ALOX5AP, ENSA, PRDM5, DPT, CSNK1A1, DNTTIP2, TEAD3, ELOC, FERMT2, NPRL2, IGHM

Down-regulated or lower (19):
- ADAMTS7 (ADAM metallopeptidase with thrombospondin type 1 motif 7)
- ADGRE3 (adhesion G protein-coupled receptor E3)
- ARL1 (ARF like GTPase 1)
- ATP2B4 (ATPase plasma membrane Ca2+ transporting 4)
- ATP8B4 (ATPase phospholipid transporting 8B4 (putative))
- BTD (biotinidase)
- CACYBP (calcyclin binding protein)
- CADM4 (cell adhesion molecule 4)
- CALU (calumenin)
- CHMP6 (charged multivesicular body protein 6)
- CPE (carboxypeptidase E)
- CTNND1 (catenin delta 1)
- DNAJC9 (DnaJ heat shock protein family (Hsp40) member C9)
- FOLH1 (folate hydrolase 1)
- FXYD3 (FXYD domain containing ion transport regulator 3)
- GMFB (glia maturation factor beta)
- H2AC6 (H2A clustered histone 6)
- TRAM2 (translocation associated membrane protein 2)
- ZNF862 (zinc finger protein 862)
